Organism: Homo sapiens
Source: Enrichr library RummaGEO DrugPerturbations 2025
Set type: genes differentially expressed after treatment with a drug or compound
Resource: https://rummageo.com/

Up-regulated or higher (576):
CASP3, CXXC5, ISG20, NPIPB11, KLRC1, IL10RA, SLC2A1, FRMPD2, BAZ2B, SPOCK2, ADGRG7, CIMIP5, SNX14, LINS1, FOSL2, DRAXIN, SLC1A3, TGM5, OSBPL3, IRF9, DNASE1L3, RPS4Y1, RAB29, MICAL2, FAM241A,
N4BP2L2, RBBP8, AMOTL1, PDILT, NDFIP2, LIMA1, NIN, APOBEC3A_B, CD74, ASPH, SRGN, CCL1, PRICKLE3, TRIB2, ARL6IP5, UBE3C, KRT73, ARHGEF12, CD36, DDX3Y, FAM24B, TAF1L, CMBL, ORAI1, TFF3,
OR4N2, SYTL2, DST, ATP6V0E2, TSPAN2, RSAD2, ODF2L, STK33, MDM2, GALE, GALNT3, TMEM9B, LRRC36, ARL14EP, CABP4, WNT2B, NECTIN1, KCNK9, ST8SIA1, KMO, DNAJC15, ATP1A4, AP1S2, DAAM1, CCDC18,
RHBDF2, SLC11A1, ARRDC4, ZSCAN4, LAPTM5, PON2, ZNHIT1, CAP1, PTPDC1, SH3RF3, SPOPL, CALHM1, CORIN, OR10J1, TMBIM4, ZNF541, DHRS7, PMS1, LILRA2, PDGFRA, SLC4A8, TNFSF8, GPR83, CCDC86, DLEU7,
CAMSAP2, HSD17B2, ZNF394, ATP10D, NCMAP, TRAF5, PAEP, H2AC6, SH3BP2, CDH9, SMARCA2, RASA3, ITPRID2, ZNF233, GLIPR2, LOXHD1, MAF, GOLGA8N, TMEM65, FXN, DOK2, GPHN, PGBD5, DRAM1, XIRP2,
CNTRL, GRAMD1C, PTPRC, SPINK2, CFLAR, MAB21L3, TRIM32, INMT, AMIGO2, RND3, MREG, CFH, DPYSL2, LRRC63, MTURN, CALM1, TANC2, C10orf105, PIK3IP1, ENPP6, FBLN2, UBXN11, KCTD19, RCAN3, DENND5A,
GLI3, PTPN4, S100A11, SCIN, ARAP2, NFILZ, SAMHD1, P2RY2, CEP164, UTY, GBP1, REEP3, FGL2, FCER1G, PIK3R1, IFNAR2, REV3L, ECPAS, ZFHX3, CD226, PLLP, ANKRD12, UXS1, ITGAM, LPGAT1,
ITGB1, NDFIP1, ARGFX, MXRA7, USP15, IER5, OMA1, TYW1B, CSF1, CCR7, CHRNA6, PI16, IGF2BP3, CLCC1, PPP6R2, FBXO22, CDC42BPA, ASB14, CD46, RORB, SMPD1, XAF1, BFSP1, TTC9, USP53,
MYO18B, SYNE2, AHNAK, HMGCS1, TES, SAMD14, SPAG16, ADAMTS4, HEMGN, ITGAD, APPL1, ABR, PLEKHF1, OR8B8, TMOD3, LAMA4, KCNQ5, ANXA2, RUFY2, CLCN4, ZFY, ASTN2, TMEM213, CWF19L1, GIPR,
TGFBR1, CD44, PTPRG, MAPKBP1, ABCD2, TKTL1, EREG, NEK1, ARFIP1, HSD17B11, TMED5, MAP4K2, PIK3R3, PTPRF, KNDC1, PCDHGA10, B2M, PKHD1, OR7D4, SLAMF1, CCDC7, ITGAV, NPIPB13, FAM135A, MMRN1,
LY9, CD8B, LRP12, KREMEN1, CPNE5, IL17RD, MCAM, SDC3, UBL3, DMBX1, ORMDL2, ANKRD36, OPTN, SLC16A4, OGFRL1, PLEKHG3, SLC39A8, DTD2, MYO1F, PRG2, CPLANE1, ATL1, ZNF740, TLX3, S100A10,
MGRN1, SPATS2L, TIMP3, ZNF470-DT, CDIP1, TXNIP, GOLGA8M, MVP, CCDC30, KLRG1, WDR41, CD63, KLRD1, IFT22, DHX34, UBE2F, NETO2, CABP7, MARCKS, CCL5, CA13, PDK3, FAM169A, HOXC4, SPPL2A,
CFHR1, NECAB1, PRDM8, TNFSF10, NAPEPLD, GPR18, TRIO, SLC8A1, REDIC1, XRN1, MSRB3, HERPUD2, SC5D, CCDC69, CASP8, RNF125, HMGCR, HPGD, ARL4A, KLF7, SLIT3, EIF1AY, SMIM36, ERC2, NLRP1,
GFI1B, CNGB1, CDC42SE1, TEX30, EEIG1, EIF5, HDAC8, TLDC2, FSIP1, RASSF9, EIF4E3, PAQR5, CHORDC1, CCSER2, OR7C1, APLN, PHIP, SPON1, PTPN14, UBE2Q2, CD2, ERBB3, SNAI2, HYCC1, SAMD9L,
RETREG1, TF, CFHR3, TPK1, GPR65, REEP5, CRIPTO3, SLCO3A1, NR0B1, AGMO, CNKSR2, NFKB1, CRYBG3, TSPAN14, IKZF2, ABHD5, FHDC1, SLC4A4, SCN9A, SPCS3, SLC30A10, ATM, RXRA, NSD2, CYP4V2,
OSBPL10, MIPOL1, STK17A, FLRT2, GBP2, DACT3, SULT1C4, TXK, FBXW7, BHLHE41, RGPD4, CRYBG2, NFATC2, CD6, SH3BP5, CISD1, CORO2A, SMIM10L2B, SVIP, RALGAPA2, LMNA, CCDC71L, CLCN2, FGD4, PPP2R5A,
DNAJC12, NMNAT3, GNLY, GBP4, FCRL4, KDM5D, FGD2, PHTF1, HORMAD2, RBL2, ADD3, CUL2, LRRC7, SLC6A15, ILDR1, CD52, LFNG, STARD4, AGTRAP, CENPK, TENT5A, FAR1, EMB, CLNK, USP9Y,
TTR, STING1, INPP4B, FRY, LATS2, SPAAR, TMT1A, B9D2, TFEC, NIBAN1, ATP2B4, IFTAP, ZNF462, TRAF1, ZMAT3, ZNF641, SIM1, RGS9BP, PSEN2, BCL11B, CFAP251, ANTXR2, LDLRAD3, TPO, KRT1,
GOLIM4, JPH2, CCDC88A, LRRFIP1, CX3CL1, MB, HOPX, SANBR, TBCD, SIPA1L1, MMP15, GBP5, NECTIN4, ERBB4, TMEM120B, ACBD5, PON1, ACAD10, FGD6, TNFRSF1B, VWA2, RBM47, ASB4, LITAF, COTL1,
TMEM71, MAP3K1, KDM4B, IL32, KRT86, NBPF14, GBP6, CTBP2, MINDY2, MEIS2, PREX1, MCTP2, ITGB1BP1, FAM81A, MSMO1, CROT, SNCA, LDLR, ANXA8L1, GPR183, TMSB4Y, LGALS1, FGF9, MYL10, GABRD,
PYHIN1, TRIM72, PLTP, ASAH1, PRSS57, REPS2, CNN2, SLC2A13, CACNA1A, CTSS, ADGRG5, CCL13, EPHA4, ATP1B3, BMP2, PRELID2, SLCO1B1, TRIM69, BANK1, CCL25, UVSSA, OTULINL, CTNND1, NRIP3, PLEKHH2,
CD58, OR1A1, ANKRD36C, TTC39C, BIVM, TBX4, PSEN1, GOLGA8B, GOLGA8Q, OR10A3, DPY19L1, NOSIP, SYNE4, TCF7L2, PLP2, SESN3, MGP, ANK3, SULF2, REL, TPM4, STARD13, RAB33B, BIRC3, KLRB1,
SLC35E3, MBOAT2, OR7A17, CALCRL, SERTAD2, LIF, HCST, STX7, FAABTP, KLRK1, TPST2, ARHGEF3, CTSO, OR8G1, ATP6V0E1, S100A4, ID2, DCAF5, LIMS1, SESN1, G6PC3, CLIP2, RASGRP1, DSTN, ITSN2,
SLC2A3

Down-regulated or lower (1265):
AARS1, AASDHPPT, ABCA1, ABCC1, ABCC4, ABCC5, ABCD3, ABCE1, ABCF1, ABCG1, ABHD10, ABL1, ACAD8, ACOD1, ACP6, ACSM3, ACTN1, ACY3, ADA, ADA2, ADAMTS1, ADAMTS19, ADAR, ADAT2, ADCK1,
ADGRL1, ADH5, ADI1, ADNP2, ADTRP, AEBP1, AFAP1L2, AFF3, AFF4, AGGF1, AGO1, AGPAT4, AHCYL1, AHI1, AHR, AIG1, AJAP1, AK4, AKAP12, AKAP17A, AKR1C2, AKT2, ALDH18A1, ALDH3B2, ALKBH3,
AMOTL2, ANAPC1, ANAPC10, ANAPC5, ANKDD1A, ANKRD13A, ANKRD28, ANKS6, ANP32A, ANP32B, ANP32E, ANTXR1, AP1B1, AP2M1, AP3M1, APBA2, APBB2, APOOL, ARF3, ARFGAP2, ARHGAP21, ARHGAP29, ARHGAP32, ARHGEF17, ARHGEF40,
ARL4C, ARL4D, ARL5A, ARMC1, ARMCX1, ARPP21, ASRGL1, ATAD2, ATF4, ATG4C, ATIC, ATP8A2, ATP9A, ATPAF1, ATXN10, ATXN1L, ATXN7L3B, AXIN2, AZIN2, B3GLCT, BABAM2, BACE2, BAG3, BBS7, BBX,
BCAT1, BCCIP, BCHE, BCKDK, BCL11A, BCL11B, BCLAF1, BCOR, BCR, BDH1, BEND5, BEX4, BLOC1S2, BMS1, BNIP2, BRD2, BRD3, BRIX1, BSCL2, BTN3A3, BUB1, BUB3, C15orf61, C1QL3, C6orf120,
C8orf82, CACNB3, CADPS2, CALU, CAMK2N1, CANX, CAPSL, CASKIN1, CASP8AP2, CBFA2T3, CBX1, CBX4, CBX6, CCAR1, CCAR2, CCDC14, CCDC152, CCDC25, CCDC28A, CCDC6, CCDC74A, CCNA2, CCNI2, CCNY, CCR9,
CCT6A, CCZ1B, CD1B, CD1E, CD200, CD55, CD79A, CD81, CD99, CDC20, CDC42BPB, CDCA7, CDH2, CDK19, CDK2AP1, CDK6, CDKN2A, CDKN2B, CDR2, CDRT4, CEP128, CEP41, CEP70, CEP85L, CERS6,
CES3, CETN3, CFDP1, CFP, CHAF1A, CHD1, CHEK1, CHRAC1, CHRDL1, CHRNA3, CHST11, CHST2, CHSY1, CHTOP, CILK1, CIRBP, CISD3, CITED2, CKAP5, CLDN5, CLEC12A, CLEC1B, CLEC2A, CLINT1, CMTM3,
CNN3, CNOT6, CNOT7, CNTN3, COL25A1, COL9A3, COMMD3-BMI1, COMT, COPB2, COPRS, CPNE3, CPSF6, CPT1A, CPVL, CR2, CREB3L2, CREBZF, CSDE1, CSGALNACT1, CSMD1, CSNK1G3, CSNK2B, CSTF3, CTBP1, CTCF,
CTDSPL, CTNNBL1, CTRL, CTSG, CTSH, CTTNBP2, CUEDC1, CUX1, CXorf49B, CYB5A, CYB5R3, CYFIP2, CYSLTR2, CYSTM1, DALRD3, DAPK1, DARS1, DAZAP1, DCAF11, DCAF5, DCTN2, DCTN4, DDR1, DDX18, DDX23,
DDX24, DDX3X, DDX42, DDX46, DDX5, DDX54, DDX56, DEGS2, DELE1, DENND10, DEPP1, DGAT1, DHFR, DHX33, DHX40, DHX9, DIP2C, DKC1, DMAC1, DNAJC21, DNAJC5, DNAJC6, DNMT1, DNPEP, DNTT,
DNTTIP2, DOC2A, DOCK9, DPH7, DPM2, DPP4, DTX1, DUSP3, DUSP6, DVL1, DVL3, DYNC1I2, DYNLL2, DYRK3, E2F3, EBF3, ECHDC1, ECHDC2, EDF1, EEF1AKMT1, EEF1AKMT2, EFNA1, EFR3A, EID2, EIF1AX,
EIF2A, EIF2AK1, EIF2AK2, EIF3A, EIF3C, EIF3CL, EIF3L, EIF4EBP1, EIF4G1, EIF5B, EIPR1, ELAC2, ELAPOR2, ELFN2, ELP2, ENAH, ENO2, ENPEP, EPAS1, EPB41L2, EPCAM, EPRS1, ERG, ERGIC1, ERICH1,
ERN1, ERVH48-1, ESD, ESF1, ETAA1, ETFA, ETS2, ETV5, ETV6, EXOSC9, F13A1, FABP5, FAH, FAM120A, FAM120B, FAM156B, FAM168A, FAM216A, FANCI, FARSA, FBN1, FBRSL1, FBXO11, FBXO21, FBXO25,
FBXO30, FCF1, FCHSD1, FER, FGD5, FGFR1, FHIT, FIP1L1, FKBP4, FLII, FLT3, FMNL3, FNBP1, FOCAD, FOXN3, FOXO3B, FRA10AC1, FRMD6, FSD1L, FSTL4, FTH1, FXYD2, FYB1, FYCO1, FYN,
GAB2, GAL3ST3, GALNT2, GAPDH, GAPT, GAR1, GATC, GCN1, GDF11, GEMIN4, GFI1, GFM1, GFRA1, GGACT, GGCX, GIGYF2, GINS3, GLE1, GLP1R, GLRX5, GM2A, GMPPB, GMPS, GNB1, GNL1,
GNL3, GNPDA1, GOLT1A, GOPC, GPANK1, GPAT4, GPATCH4, GPC3, GPRIN3, GRAMD2B, GRAPL, GRIN3B, GRK3, GRK5, GRSF1, GRWD1, GSTP1, GTF2F2, GTF2H5, GTF3C3, GTPBP4, GTPBP6, GXYLT2, H1-0, H2AC12,
H2BC18, H2BC3, H2BC4, H2BC5, H3-3B, H3C7, H4C15, HACD4, HADHA, HBEGF, HBS1L, HCFC1, HDAC2, HDDC2, HDHD5, HDLBP, HERC5, HIC1, HIF1A, HIF1AN, HIVEP2, HIVEP3, HJURP, HMGA1, HMGB1,
HMGN2, HMGN5, HMMR, HNRNPA0, HNRNPA1, HNRNPA2B1, HNRNPA3, HNRNPC, HNRNPD, HNRNPDL, HNRNPH3, HNRNPK, HNRNPL, HNRNPM, HNRNPR, HNRNPU, HNRNPUL1, HNRNPUL2, HOXA1, HOXA10, HOXA11, HOXA3, HOXA5, HOXA7, HOXA9,
HOXB3, HOXB4, HOXC9, HPS4, HRH2, HS6ST2, HSD17B4, HSD17B6, HSDL1, HSF1, HSF2, HSP90AB1, HSPA1B, HSPA9, HSPD1, IBTK, ICOS, IDH2, IDH3A, IFI16, IFI27L2, IGF1R, IGFBP5, IKZF4, IL18BP,
IL7R, ILF3, IMMP2L, IMMT, IMPDH2, INSR, IPO5, IRAG1, IRAG2, IRS2, IRX3, IRX5, IST1, ITGA1, ITGA6, ITGB3BP, ITPR2, IVNS1ABP, IWS1, JAM3, JDP2, JPH1, JUP, KARS1, KAT2A,
KATNBL1, KAZN, KCTD1, KHDRBS1, KHNYN, KHSRP, KIAA0040, KIAA0408, KIAA1143, KIF20B, KIF2A, KIF3A, KLC1, KLHL20, KLHL4, KLHL9, KPNB1, KRR1, KYAT3, L3MBTL3, LACTB2, LAIR1, LDHB, LEAP2, LEF1,
LEO1, LGALS8, LIAT1, LIN9, LLGL1, LMO4, LOC102724023, LPAR6, LRIG3, LRP6, LRRC1, LRRC41, LRRC47, LRRC58, LRRC59, LTBP3, LTV1, LYAR, LYRM7, LYRM9, LZTFL1, MACROH2A1, MAGED1, MANF, MAP10,
MAP3K20, MAP3K5, MAP3K7, MAP7, MAP7D3, MAPK7, MARCKSL1, MBD4, MBNL1, MBNL2, MBOAT7, MCFD2, MCM3, MCM5, MCM6, MCM7, MDC1, MDH2, MDK, MED12, MED16, MED28, MERTK, MEST, METAP1,
METAP2, METTL16, MEX3A, MFHAS1, MGMT, MGST3, MID1IP1, MLLT11, MMP1, MMP12, MNAT1, MND1, MOCS1, MPLKIP, MRE11, MRGBP, MRPL3, MRPL51, MRPS27, MSH6, MSL2, MSL3B, MSRB2, MTA1, MTAP,
MTCH1, MTDH, MTERF1, MTF2, MTHFD1L, MTIF3, MTNAP1, MTRES1, MTREX, MTUS2, MX2, MYADM, MYB, MYO15B, MYO18A, MYO1B, N4BP2L1, NAA50, NAA80, NACA, NAE1, NAGA, NAP1L1, NARS1, NASP,
NBDY, NBPF1, NBPF8, NCAPD2, NCAPG2, NCAPH, NCBP2, NCKAP1L, NCOR2, NDN, NDST3, NDUFA10, NDUFA5, NDUFAF4, NEIL1, NEK9, NETO1, NEURL1, NFATC1, NFE2L1, NFYA, NFYC, NGLY1, NINL, NIPSNAP3B,
NISCH, NKD2, NLE1, NLGN4X, NLRP4, NME4, NOAZFP, NOC3L, NOL11, NOL7, NOLC1, NONO, NOP14, NOTCH3, NPIPA8, NPM1, NPPC, NPR2, NRDC, NRXN3, NSFL1C, NSRP1, NSUN5, NSUN7, NT5C2,
NT5C3B, NT5DC1, NUB1, NUCB2, NUCKS1, NUDT17, NUDT4, NUFIP1, NUP107, NUP133, NUP93, NUP98, NUSAP1, OAS3, OBI1, OR10R2, OR10Z1, ORC4, OSBP, OXSR1, P2RX1, PA2G4, PABIR2, PABPC4, PABPC4L,
PABPN1, PAF1, PAFAH2, PAICS, PALLD, PALM2AKAP2, PAQR4, PARD3, PARL, PARP1, PARVG, PAX2, PAX8, PBRM1, PCBP2, PCCA, PCDHB12, PCDHB14, PCGF5, PCMTD2, PCNX2, PCNX4, PDCD11, PDCD2, PDCD6IP,
PDE7A, PDE7B, PDE9A, PDRG1, PDS5A, PDZD7, PDZD8, PELI2, PELP1, PEX5L, PEX6, PGAP1, PGAP2, PGGHG, PGM2, PGM2L1, PHAX, PHC2, PHF2, PHF3, PHGDH, PHRF1, PI4KA, PIAS1, PILRB,
PIP5K1C, PITPNA, PITPNM2, PITRM1, PJVK, PKP1, PLAAT3, PLAGL1, PLCG1, PLCL1, PLEKHG1, PLPP3, PLRG1, PLSCR1, PM20D2, PMAIP1, PMEPA1, PNPLA2, POF1B, POLDIP2, POLM, POLR2E, POLR3E, POU2AF1, POU4F1,
PPA2, PPHLN1, PPIF, PPIG, PPIL4, PPM1G, PPME1, PPP1R10, PPP2R3B, PPP2R5C, PPP2R5E, PPP3CA, PPRC1, PRDM16, PRDX5, PRKCA, PRKCI, PRKD3, PROSER1, PRPF19, PRPF38A, PRPF38B, PRPF40A, PRR23E, PRRC1,
PRTFDC1, PRXL2A, PSAT1, PSIP1, PSMD2, PSRC1, PTBP1, PTBP2, PTCD3, PTER, PTGER3, PTMA, PTP4A2, PTPN1, PTPN11, PTPN3, PTPRD, PTPRM, PTPRN2, PUDP, PUS7L, PXDN, PXYLP1, QRSL1, QSER1,
RAB13, RAB27B, RAB33B, RAB38, RAB3GAP1, RAB40C, RAB5A, RAB5B, RABEP1, RAD23B, RAD51AP1, RAD51D, RAG2, RANBP1, RAP1GDS1, RAPGEF5, RASSF3, RBBP6, RBCK1, RBM15B, RBM17, RBM3, RBM8A, RBMX, RCAN1,
RCCD1, RCN1, RDH10, REG4, REPIN1, REPS1, RFTN1, RFX7, RGPD1, RGPD2, RGS10, RHOQ, RHOU, RHPN1, RIBC2, RILPL2, RIMBP3B, RIMS3, RIOK2, RIOX1, RNASE1, RNASE6, RNASE7, RNF152, RNF187,
RNF214, RNF220, RNF26, RNF40, RNF44, RNGTT, RNPS1, RPAP3, RPF2, RPL12, RPL22, RPL26L1, RPL4, RPLP2, RPS4X, RPUSD2, RPUSD4, RRAGD, RRM1, RSL1D1, RSU1, RTF1, RTF2, RTKN2, RTL10,
RTL6, RTN4, RTRAF, RUMY4, RUNX1T1, RUVBL1, SAE1, SART3, SAYSD1, SCAF8, SCAMP1, SCARF1, SEC13, SEC16A, SEC22B, SEC31A, SEC31B, SEC63, SELL, SEPHS1, SEPTIN6, SEPTIN8, SERBP1, SERP1, SERPINE2,
SET, SETBP1, SF1, SF3A1, SF3A3, SF3B1, SF3B2, SFPQ, SFTPA2, SFXN4, SH2D1A, SH3KBP1, SHANK1, SHB, SHMT2, SHQ1, SIN3A, SINHCAF, SIRT5, SKA2, SKAP1, SKIDA1, SLAIN1, SLC16A2, SLC17A9,
SLC19A1, SLC22A16, SLC25A21, SLC25A33, SLC25A38, SLC25A40, SLC29A1, SLC35E2B, SLC35F3, SLC37A4, SLC38A1, SLC38A2, SLC39A14, SLC43A2, SLC44A1, SLC5A2, SLC7A11, SLFN11, SLFN5, SLIT3, SMAD1, SMAD6, SMARCA4, SMARCB1, SMARCC1,
SMARCC2, SMC1A, SMC1B, SMC3, SMIM14, SMIM3, SMIM44, SMNDC1, SMOX, SNN, SNRNP200, SNRNP70, SNRPN, SNW1, SNX1, SNX2, SOBP, SOCS2, SOCS4, SOX12, SOX4, SPDL1, SPNS1, SPNS2, SPOP,
SPPL2B, SPPL3, SRBD1, SRD5A3, SRP72, SRPK2, SRRM1, SRSF6, SRSF7, SSRP1, ST13, STAC, STAG2, STAM, STAMBP, STAT6, STEAP1B, STK25, STK26, STK38L, STMN1, STRADB, STXBP5, SUPT16H, SUPT5H,
SUZ12, SWAP70, SYF2, SYNCRIP, SYNJ2, TAF1C, TAF1D, TAOK3, TARS1, TASP1, TAX1BP3, TBC1D1, TBC1D16, TBL1X, TCAF1, TCEA3, TCEAL1, TCEAL4, TCEAL8, TCERG1, TCF12, TCF25, TCF7, TCF7L1, TCF7L2,
TCFL5, TESPA1, TFAM, TFAP2A, TFCP2, TFDP2, TGIF1, THAP11, THEMIS, THNSL1, THOC2, THOP1, THRA, THRAP3, THUMPD3, TIMELESS, TIMP2, TIRAP, TK2, TKT, TLE3, TLE4, TLK1, TLR2, TMCO4,
TMED9, TMEM106B, TMEM131L, TMEM161A, TMEM184A, TMEM200A, TMEM26, TMEM268, TMEM271, TMEM72, TMEM97, TMIGD2, TMOD1, TMPO, TNFAIP2, TNFAIP3, TNFSF13, TNPO3, TNXB, TOLLIP, TOP1, TOP1MT, TOP2B, TOPBP1, TOX,
TPGS2, TPI1, TPSG1, TRAP1, TRIL, TRIM24, TRIM44, TRO, TRPS1, TRPT1, TSC22D1, TSPAN3, TSPAN5, TSPYL1, TSR1, TSTD1, TTC14, TTC17, TTC3, TTC4, TTC7A, TTF2, TUBB, TVP23C-CDRT4, TWNK,
TXLNB, U2SURP, UBA2, UBA52, UBE2E1, UBE2E2, UBE2G2, UBE2J1, UBE2R2, UBE2V2, UBR7, UCHL5, UCK2, UFL1, UGDH, UGT3A2, UHRF1, UMPS, URI1, URM1, USP11, USP22, USP40, USP5, USP51,
USP7, UTP11, UTP3, VARS1, VAT1, VCP, VDAC1, VEGFB, VEZT, VILL, VMA22, VPREB1, VPS35, VPS35L, VPS4A, VTA1, WAC, WARS2, WASF1, WBP11, WDR1, WDR3, WDR36, WDR45B, WIPF1,
WIPI2, WIZ, WRN, WTAP, WWTR1, XG, XPOT, XRCC5, XRCC6, YBX3, YEATS4, YME1L1, YPEL4, YTHDC1, YY1, ZBED3, ZBED4, ZBTB7C, ZC3H13, ZC4H2, ZDHHC8, ZEB1, ZFAND5, ZFP36L2, ZFP91,
ZFYVE28, ZHX1, ZHX2, ZKSCAN8, ZMAT2, ZMYM4, ZNF100, ZNF117, ZNF22, ZNF254, ZNF257, ZNF275, ZNF286A, ZNF326, ZNF333, ZNF354A, ZNF354C, ZNF362, ZNF395, ZNF404, ZNF414, ZNF428, ZNF438, ZNF469, ZNF48,
ZNF500, ZNF503, ZNF559-ZNF177, ZNF592, ZNF608, ZNF658, ZNF704, ZNF711, ZNF830, ZNG1A, ZNG1B, ZNHIT6, ZNRF1, ZRANB2, ZWINT

Set: GSE218060 2 V 4 DECITABINE HUMAN
Study: GSE218060
